Organism: Homo sapiens
Source: Enrichr library LINCS L1000 Chem Pert
Set type: genes differentially expressed after treatment with a drug or compound
Resource: https://clue.io/

Up-regulated or higher (48):
- AAK1 (AP2 associated kinase 1)
- APOA1 (apolipoprotein A1)
- BTBD2 (BTB domain containing 2)
- CAPN1 (calpain 1)
- CCDC91 (coiled-coil domain containing 91)
- CDH3 (cadherin 3)
- CNOT3 (CCR4-NOT transcription complex subunit 3)
- CNOT8 (CCR4-NOT transcription complex subunit 8)
- CXCL2 (C-X-C motif chemokine ligand 2)
- DNMT1 (DNA methyltransferase 1)
- DNTTIP2 (deoxynucleotidyltransferase terminal interacting protein 2)
- EIF4B (eukaryotic translation initiation factor 4B)
- ENTREP3 (endosomal transmembrane epsin interactor 3)
- EPS8 (EGFR pathway substrate 8, signaling adaptor)
- FPGS (folylpolyglutamate synthase)
- GRB7 (growth factor receptor bound protein 7)
- GRIK1 (glutamate ionotropic receptor kainate type subunit 1)
- HSPH1 (heat shock protein family H (Hsp110) member 1)
- HUNK (hormonally up-regulated Neu-associated kinase)
- IFI44L (interferon induced protein 44 like)
- IGHM (immunoglobulin heavy constant mu)
- IL16 (interleukin 16)
- IL27RA (interleukin 27 receptor subunit alpha)
- INPP5B (inositol polyphosphate-5-phosphatase B)
- ITPR1 (inositol 1,4,5-trisphosphate receptor type 1)
- KATNA1 (katanin catalytic subunit A1)
- KLHL35 (kelch like family member 35)
- LILRB3 (leukocyte immunoglobulin like receptor B3)
- MPZL1 (myelin protein zero like 1)
- NPAS2 (neuronal PAS domain protein 2)
- NPBWR2 (neuropeptides B and W receptor 2)
- NRP2 (neuropilin 2)
- NRXN2 (neurexin 2)
- PMP22 (peripheral myelin protein 22)
- PPIA (peptidylprolyl isomerase A)
- PPP1R12B (protein phosphatase 1 regulatory subunit 12B)
- PRAMEF11 (PRAME family member 11)
- SFRP1 (secreted frizzled related protein 1)
- ST8SIA3 (ST8 alpha-N-acetyl-neuraminide alpha-2,8-sialyltransferase 3)
- TAF4 (TATA-box binding protein associated factor 4)
- TAX1BP1 (Tax1 binding protein 1)
- TBC1D1 (TBC1 domain family member 1)
- TCP11L1 (t-complex 11 like 1)
- TCTN1 (tectonic family member 1)
- TG (thyroglobulin)
- TRIM13 (tripartite motif containing 13)
- WASHC3 (WASH complex subunit 3)
- YRDC (yrdC N6-threonylcarbamoyltransferase domain containing)

Down-regulated or lower (31):
- ACYP2 (acylphosphatase 2)
- ADCY2 (adenylate cyclase 2)
- AGAP2 (ArfGAP with GTPase domain, ankyrin repeat and PH domain 2)
- ARHGAP35 (Rho GTPase activating protein 35)
- ARPC4 (actin related protein 2/3 complex subunit 4)
- ASGR2 (asialoglycoprotein receptor 2)
- ASIC2 (acid sensing ion channel subunit 2)
- ATP2C1 (ATPase secretory pathway Ca2+ transporting 1)
- ATP4A (ATPase H+/K+ transporting subunit alpha)
- BCLAF1 (BCL2 associated transcription factor 1)
- CAMK1G (calcium/calmodulin dependent protein kinase IG)
- CAPNS1 (calpain small subunit 1)
- CAPRIN1 (cell cycle associated protein 1)
- CAT (catalase)
- CENPM (centromere protein M)
- CEP83 (centrosomal protein 83)
- CEP85 (centrosomal protein 85)
- CLDN7 (claudin 7)
- CNPY2 (canopy FGF signaling regulator 2)
- CSH1 (chorionic somatomammotropin hormone 1)
- CSNK2A1 (casein kinase 2 alpha 1)
- CYP2A7 (cytochrome P450 family 2 subfamily A member 7)
- DEPDC5 (DEP domain containing 5, GATOR1 subcomplex subunit)
- FDFT1 (farnesyl-diphosphate farnesyltransferase 1)
- FOXG1 (forkhead box G1)
- HADHB (hydroxyacyl-CoA dehydrogenase trifunctional multienzyme complex subunit beta)
- HLA-DMA (major histocompatibility complex, class II, DM alpha)
- PHKG2 (phosphorylase kinase catalytic subunit gamma 2)
- PTK2B (protein tyrosine kinase 2 beta)
- RAC2 (Rac family small GTPase 2)
- SH3BP5 (SH3 domain binding protein 5)

Gene list: CPC020 HA1E 6H-fluocinolone acetonide-10.0
